Organism: Homo sapiens
Source: Enrichr library LINCS L1000 Chem Pert
Set type: genes differentially expressed after treatment with a drug or compound
Resource: https://clue.io/

Up-regulated or higher (141):
AAK1, AKAP8L, AKR1C2, ALAS1, ALDH7A1, ANGPTL4, AOC3, APBB2, APOE, AQP4, ARHGAP28, ATP6V0E1, AURKA, BAP1, BATF, BRD4, BTF3P11, C11orf71, CA12, CACNA1D, CACNB2, CALCRL, CASQ2, CCDC144A, CCKBR,
CCNA1, CCNA2, CCND1, CD1B, CD36, CD4, CD8B, CDKN2A, CDO1, CFH, CHD5, CHIT1, CHRDL1, CIZ1, CMPK1, CNNM3, CNOT3, COCH, COL18A1, CORO1A, CPNE3, CPOX, CREBL2, CRH, CRISP1,
CTNNA1, DAP, DDX47, DDX52, DICER1, DMAC2, DMTN, DNAH3, DNASE1L3, DSG2, DST, DUSP22, EDNRA, ELK1, EMG1, ETV2, FBXL12, FBXO24, FBXO42, FOXC2, FZD1, GABBR1, GADD45A, GHR, GINS3,
GLE1, GLO1, GNAI3, GNB5, GNRHR, GOLGA1, GRK6, H2AX, HAB1, HADHA, HBS1L, HESX1, HMOX2, HNRNPH2, HSPH1, IFI44L, IGHM, IL25, ITGA10, ITGB3, ITPK1, ITSN1, KAZN, KCNQ1, KCTD14,
KIF18B, KLHL35, LDHC, LHX1, LIMCH1, MAP3K4, MCOLN1, MELK, MPIG6B, MTERF3, MXI1, NAXD, NFIB, NPAS1, NR0B1, NR0B2, NR3C1, PAGR1, PIN1P1, PLS1, PRCP, PROM1, PTK2B, PXN, RARB,
RASA1, RELB, RETREG2, SDHAF3, SRCAP, STK10, TAF7L, TAF9B, TCP11L1, TGFB2, TGM2, TRIM2, USP22, VCAM1, ZNF586, ZNF862

Down-regulated or lower (99):
- CDK5RAP3 (CDK5 regulatory subunit associated protein 3)
- EPHA2 (EPH receptor A2)
- ARID5B (AT-rich interaction domain 5B)
- DMAC2L (distal membrane arm assembly component 2 like)
- CCHCR1 (coiled-coil alpha-helical rod protein 1)
- CSPG5 (chondroitin sulfate proteoglycan 5)
- CBX3 (chromobox 3)
- FAM153A (family with sequence similarity 153 member A)
- ERAP1 (endoplasmic reticulum aminopeptidase 1)
- AASDHPPT (aminoadipate-semialdehyde dehydrogenase-phosphopantetheinyl transferase)
- HROB (homologous recombination factor with OB-fold)
- BMP4 (bone morphogenetic protein 4)
- JPT2 (Jupiter microtubule associated homolog 2)
- GDI2 (GDP dissociation inhibitor 2)
- CISD1 (CDGSH iron sulfur domain 1)
- TFDP1 (transcription factor Dp-1)
- PRDX6 (peroxiredoxin 6)
- DDX3X (DEAD-box helicase 3 X-linked)
- CHD3 (chromodomain helicase DNA binding protein 3)
- HRC (histidine rich calcium binding protein)
- GAA (alpha glucosidase)
- FBXO21 (F-box protein 21)
- VPS72 (vacuolar protein sorting 72 homolog)
- DAXX (death domain associated protein)
- PCM1 (pericentriolar material 1)
- EIF4A1 (eukaryotic translation initiation factor 4A1)
- METRN (meteorin, glial cell differentiation regulator)
- JMJD6 (jumonji domain containing 6, arginine demethylase and lysine hydroxylase)
- BLK (BLK proto-oncogene, Src family tyrosine kinase)
- HBB (hemoglobin subunit beta)
- SH3BP5 (SH3 domain binding protein 5)
- KCNK5 (potassium two pore domain channel subfamily K member 5)
- MSH6 (mutS homolog 6)
- DNAI2 (dynein axonemal intermediate chain 2)
- EHMT1 (euchromatic histone lysine methyltransferase 1)
- AKR1A1 (aldo-keto reductase family 1 member A1)
- GADD45GIP1 (GADD45G interacting protein 1)
- CYFIP2 (cytoplasmic FMR1 interacting protein 2)
- CD207 (CD207 molecule)
- CYP2A7P1 (cytochrome P450 family 2 subfamily A member 7 pseudogene 1)
- CHRNA5 (cholinergic receptor nicotinic alpha 5 subunit)
- PTPN1 (protein tyrosine phosphatase non-receptor type 1)
- SGF29 (SAGA complex associated factor 29)
- CDHR5 (cadherin related family member 5)
- ARHGAP32 (Rho GTPase activating protein 32)
- AKIRIN2-AS1
- RECK (reversion inducing cysteine rich protein with kazal motifs)
- ACTR2 (actin related protein 2)
- KCNA6 (potassium voltage-gated channel subfamily A member 6)
- LINC01565 (long independently transcribed non-coding RNA 1565)
- RFX5 (regulatory factor X5)
- PRR15L (proline rich 15 like)
- FHL2 (four and a half LIM domains 2)
- HNRNPA3P1 (heterogeneous nuclear ribonucleoprotein A3 pseudogene 1)
- CACNG2 (calcium voltage-gated channel auxiliary subunit gamma 2)
- NIPSNAP1 (nipsnap homolog 1)
- CDV3 (CDV3 homolog)
- AVPI1 (arginine vasopressin induced 1)
- ARHGAP25 (Rho GTPase activating protein 25)
- GAPDH (glyceraldehyde-3-phosphate dehydrogenase)
- HLA-DMA (major histocompatibility complex, class II, DM alpha)
- TNPO2 (transportin 2)
- TMCO1 (transmembrane and coiled-coil domains 1)
- ADSL (adenylosuccinate lyase)
- EXOSC4 (exosome component 4)
- TCERG1 (transcription elongation regulator 1)
- NUSAP1 (nucleolar and spindle associated protein 1)
- ALX3 (ALX homeobox 3)
- COA1 (cytochrome c oxidase assembly factor 1)
- TEX264 (testis expressed 264, ER-phagy receptor)
- PGRMC1 (progesterone receptor membrane component 1)
- FGA (fibrinogen alpha chain)
- STAT5B (signal transducer and activator of transcription 5B)
- FAM149B1 (family with sequence similarity 149 member B1)
- BHLHE40 (basic helix-loop-helix family member e40)
- HFE (homeostatic iron regulator)
- MAPKAPK2 (MAPK activated protein kinase 2)
- IL4R (interleukin 4 receptor)
- CTRL (chymotrypsin like)
- CAMSAP1 (calmodulin regulated spectrin associated protein 1)
- IL1A (interleukin 1 alpha)
- BTG3 (BTG anti-proliferation factor 3)
- FERMT2 (FERM domain containing kindlin 2)
- GPAA1 (glycosylphosphatidylinositol anchor attachment 1)
- AGER (advanced glycosylation end-product specific receptor)
- NIPSNAP2 (nipsnap homolog 2)
- BAHCC1 (BAH domain and coiled-coil containing 1)
- PNMA2 (PNMA family member 2)
- AMACR (alpha-methylacyl-CoA racemase)
- XPNPEP1 (X-prolyl aminopeptidase 1)
- DEGS1 (delta 4-desaturase, sphingolipid 1)
- GNAT3 (G protein subunit alpha transducin 3)
- DTNA (dystrobrevin alpha)
- RUVBL1 (RuvB like AAA ATPase 1)
- GTF2I (general transcription factor IIi)
- CRHR2 (corticotropin releasing hormone receptor 2)
- ATG9A (autophagy related 9A)
- ELK4 (ETS transcription factor ELK4)
- TRMT5 (tRNA methyltransferase 5)

Set: CPC018 A375 6H-trichostatin a-10.0
